Organism: Rattus norvegicus
Source: Enrichr library DrugMatrix
Set type: genes differentially expressed in rat or human cells and tissues after a compound
Resource: https://ntp.niehs.nih.gov/drugmatrix/

Up-regulated or higher (294):
Aadat, Acox1, Acsl3, Acsl4, Acss2, Acyp1, Adi1, Auh, Agrn, Aif1, Ak3, Ak4, Akr1b1, Anapc5, Ankrd13c, Anp32e, Anxa1, Anxa5, Apcs, Arf4, Arl2bp, Arl8b, Atp1b1, Atp1b3, Atp5pb,
Atp6ap2, Atp6v1a, Atp6v1f, Baz1b, Bmi1, Btbd1, Btf3, Bzw1, C1h11orf58, C1qbp, Camk2n1, Canx, Cav1, Ccni, Ccnt2, Cd63, Cd74, Cdc42, Cdh1, Cdkn2c, Cdo1, Cdv3l1, Cfl1, Chmp5, Chpt1,
Cib1, Clcn1, Clp1, Clta, Cltc, Cnn3, Coa5, Col4a1, Cp, Cr1l, Cryab, Crym, Cryz, Csnk1d, Csrp1, Cth, Ctsd, Cxcl12, Cxxc5, Cycs, Dennd5a, Dhtkd1, Dnajc9, Dpp4, Dstn,
Dusp7, Dync1i2, Dynll1, Dyrk2, Echs1, Ednrb, Eif3h, Eif5b-ps1, Eln, Epcam, Ephx1, Eps8, Ermp1, Ethe1, Etnk1, Fbln5, Fhl1, Fmo3, Fth1, G3bp2, Gadd45a, Galnt11, Gatm, Gclc, Gclm,
Gdi2, Glyatl2, Gnai1, Gsr, Gstp1, Guk1, Hadh, Hand1, Hddc3, Hibadh, Hif1a, Hk1, Hmgb2, Hmgn1, Hnrnpa1, Hp1bp3, Hsbp1, Hspa2, Hspa5, Hspe1, Igfbp3, Igfbp5, Il33, Irf2bpl, Itgb1,
Ivns1abp, Kank1, Kiaa1191, Kti12, Lamp2, Ldha, Ldhal1, LOC685548, LOC690109, Loxl1, Lrpap1, Lsm5, Ltbp4, Lypla2, Maf, Mal2, Mdh2, Mfn2, Mgp, Mif, Mlycd, Mrfap1, Mrps30, Mtss1, Mxd4,
Myadm, Myh9, Ndrg1, Ndufa3, Ndufa5, Ndufb10, Ndufb11, Ndufb8, Ndufs2, Nfib, Nlgn2, Nme2, Npc2, Nptn, Nr2f2, Nrep, Nudt4, Odc1, P4hb, Pabir1, Pacc1, Palm2akap2, Paxx, Pcbp1, Pck1,
Pdia3, Pdk2, Pecr, Pgk1, Plbd2, Plekhb2, Plpp6, Pnrc1, Pon2, Popdc2, Ppargc1a, Ppfibp1, Ppp1r1a, Ppp2cb, Ppp2r1b, Prdx1, Prlr, Psat1, Psmc5, Ptpn11, Pttg1ip, Pum2, Pyroxd2, Rad23b, Raly,
Ranbp1, Rapgef5, Rbm39, Ren, Rfk, RGD1564906, RGD1565889, Rida, Rnasek, Rnf128, Rpl23, Rpl6, Rps19, Rps3a, Rps5, Rps8, Rpsa, S100a4, Sdcbp, Sdhd, Sec23b, Secisbp2l, Selenof, Serbp1, Shmt2,
Slain2, Slc25a30, Slc25a45, Slc29a3, Slc35b3, Slc38a2, Slco1a1, Smc3, Snw1, Snx3, Sod1, Son, Sparc, Spon1, Spp1, Spred2, Srsf11, Ssna1, Stard7, Stmn1, Stradb, Stt3b, Sub1, Swi5, Tacr1,
Taf4, Tagln, Tagln2, Tardbp, Tceal9, Tcf4, Tent4b, Tgm2, Thada, Timm8a1, Tmbim6, Tmed9, Tmem150a, Tmem167b, Tmem50a, Tnc, Tns1, Tpd52l2, Tpm4, Tpt1, Trappc13, Tsen34, Tspan3, Txnip, Uba2,
Ube2b, Ugp2, Umod, Upb1, Uqcrc2, Uqcrh, Usp33, Usp5, Uty, Vdac2, Vdac3, Vegfa, Wdfy1, Wdr13, Wsb2, Zc3h15-ps3, Zfp36l1, Zfp36l2, Zmynd8

Down-regulated or lower (306):
Acaa1b, Acadl, Acat1, Acsm2, Acta2, Actl6a, Acy1, Adora3, Agxt2, Akr1a1, Anapc11, Anpep, Apoe, Arpc1a, Aspa, Atp5f1a, Atp5f1c, Atp5mc1, Atp5mc3, Atp5po, Atp6v0b, Atp6v1c1, Babam2, Bach1, Banf1,
Bdh2, Bex3, Bkgd, Bloc1s2, Bnip3l, Bola3, Bri3, Bsg, C13h1orf115, C18h18orf32, Calb1, Calml4, Ccng1, Cdhr5, Ces1c, Ciao2a, Cisd3, Clic2, Clpp, Cltrn, Cmbl, Cndp1, Cope, Cops4, Cotl1,
Cox14, Cox19, Cox7a2l, Cox7b, Cpeb4, Cpt1a, Crat, Crb3, Cstb, Ctdsp1, Ctsf, Ctsh, Cwc27, Cyb5a, Cyp2e1, Dapk1, Dctn5, Dcxr, Defb1, Degs1, Dio1, Dnajc15, Dnpep, Dnttip2, Dohh,
Dpp7, Dram2, Dus1l, Dusp2, Eef1b2, Eef2, Egf, Eif2s1, Eif3g, Eif5, Erp29, Espn, Exosc5, Faap24, Fahd2a, Fam120a, Fbp1, Fbxo22, Fbxw5, Fcgr3a, Fibp, Fmc1, Fn3k, Folr1, Fuom,
Fxyd2, G0s2, G6pc1, Gc, Ggh, Gk, Glul, Gmppa, Gprc5c, Gpx3, Grhpr, Grpel1, Gsta2, Gstt3, Haao, Hacl1, Hadhb, Hao2, Hbs1l, Hcfc1r1, Hexa, Hmga2, Hoga1, Hspa8, Htra1,
Iah1, Ibsp, Igsf11, Immt, Inhbe, Inmt, Itm2c, Kcna2, Kdelr1, Kgd4, Khk, Klc4, Pnp, Lactb2, Lamtor1, Ldhb, Ldhd, LOC302085, Lrp2, Lsm14a, Ltap1, Lypla1, Lyz2, Macrod1, Mag,
Manba, Manbal, Map2k5, Mbd3, Mcee, Mcrip2, Mesd, Mgat3, Mgat4b, Mgst1, Mpc1, Mpp1, Mrpl15, Mrpl16, Mrpl28, Mrpl32, Mrpl41, Mrps23, Mrps25, Mrps7, Msrb1, Mtarc2, Mtch2, Nap1l4, Nat8f3,
Naxd, Ndufa10l1, Nedd8, Neurl2, Nherf1, Nipsnap1, Nit1, Nptxr, Nubp1, Nudt16l1, Oplah, Pah, Papss1, Park7, Pbld1, Pdcd6, Pdcd6ip, Pdzd11, Pdzk1ip1, Pfdn1, Pgam1, Pgap6, Pgrmc1, Phpt1, Pkig,
Pklr, Plac8, Plau, Plpp2, Ppp1ca, Prdx2, Prelid1, Prodh2, Prph, Prxl2b, Psmb10, Psmb3, Psmb4, Psmb7, Psmc2, Psmc4, Psmd13, Psmd3, Psph, PTHR1, Pts, Puf60, Pxmp4, Rab17, Rab29,
Ran, Rbis, Rbm8a, Rhcg, Rhoc, Rin2, Rpl12, Rpl21, Rpl32, Rpl35a, Rpl39, Rps15, Rps17, Rps6, RT1-Da, Rtcb, Sae1, Samm50, Sar1b, Scoc, Sdf2l1, Sdhb, Selenbp1, Selenop, Sephs1,
Serf2, Sert1, Sertad1, Sesn1, Slc17a5, Slc19a1, Slc22a1, Slc22a12, Slc22a18, Slc2a5, Slc37a4, Slc3a1, Slc3a2, Slc6a18, Slc6a8, Slco1a8, Smagp, Spp2, Stmp1, Stx5, Sult1c2a, Sumo3, Taf13, Tbca, Tff3,
Thnsl2, Timm13, Timm17a, Timm17b, Tmed10, Tmem126a, Tmem14c, Tmem223, Tmem256, Tmem80, Tollip, Tst, Ttc1, Tubb4b, Txn1, Txndc15, Tyrobp, Ube2r2, Ugdh, Uqcc2, Urod, Use1, Uso1, Usp3, Uxt,
Vkorc1, Vps29, Xylb, Yipf1, Yrdc, Zfp469

Gene list: Ibuprofen-54 mg/kg in Corn Oil-Rat-Kidney-1d
